Set: LJP006 SKBR3 24H-CGP-60474-0.04
Species: Homo sapiens
Database: Enrichr library LINCS L1000 Chem Pert
Set type: genes differentially expressed after treatment with a drug or compound
Resource: https://clue.io/

Up-regulated or higher (134):
- TFF1 (trefoil factor 1)
- BEX1 (brain expressed X-linked 1)
- AP1S2 (adaptor related protein complex 1 subunit sigma 2)
- WAC (WW domain containing adaptor with coiled-coil)
- CCN2 (cellular communication network factor 2)
- TLE2 (TLE family member 2, transcriptional corepressor)
- TNNT1 (troponin T1, slow skeletal type)
- SLC1A1 (solute carrier family 1 member 1)
- ZNF331 (zinc finger protein 331)
- KCNJ16 (potassium inwardly rectifying channel subfamily J member 16)
- SAMD4A (sterile alpha motif domain containing 4A)
- DENND1A (DENN domain containing 1A)
- ITM2A (integral membrane protein 2A)
- ZIC1 (Zic family zinc finger 1)
- RCBTB2 (RCC1 and BTB domain containing protein 2)
- PAM (peptidylglycine alpha-amidating monooxygenase)
- PTPRD (protein tyrosine phosphatase receptor type D)
- MT1F (metallothionein 1F)
- TPP1 (tripeptidyl peptidase 1)
- JUN (Jun proto-oncogene, AP-1 transcription factor subunit)
- MXRA5 (matrix remodeling associated 5)
- AP3S1 (adaptor related protein complex 3 subunit sigma 1)
- TSPAN1 (tetraspanin 1)
- IL2RG (interleukin 2 receptor subunit gamma)
- CD3D (CD3 delta subunit of T-cell receptor complex)
- S100A1 (S100 calcium binding protein A1)
- ITM2C (integral membrane protein 2C)
- HCLS1 (hematopoietic cell-specific Lyn substrate 1)
- PDK4 (pyruvate dehydrogenase kinase 4)
- CXCL9 (C-X-C motif chemokine ligand 9)
- EGR1 (early growth response 1)
- CXCL8 (C-X-C motif chemokine ligand 8)
- PECAM1 (platelet and endothelial cell adhesion molecule 1)
- RSRP1 (arginine and serine rich protein 1)
- ALDH5A1 (aldehyde dehydrogenase 5 family member A1)
- CRYL1 (crystallin lambda 1)
- PRDX2 (peroxiredoxin 2)
- RNMT (RNA guanine-7 methyltransferase)
- LOX (lysyl oxidase)
- XIST (X inactive specific transcript)
- TPM4 (tropomyosin 4)
- ISG15 (ISG15 ubiquitin like modifier)
- C1QTNF3 (C1q and TNF related 3)
- IGFBP2 (insulin like growth factor binding protein 2)
- PTPRC (protein tyrosine phosphatase receptor type C)
- RHOBTB3 (Rho related BTB domain containing 3)
- DNPH1 (2'-deoxynucleoside 5'-phosphate N-hydrolase 1)
- MT1E (metallothionein 1E)
- VEGFA (vascular endothelial growth factor A)
- ATF3 (activating transcription factor 3)
- CD48 (CD48 molecule)
- TXNIP (thioredoxin interacting protein)
- IFITM1 (interferon induced transmembrane protein 1)
- MSN (moesin)
- FAM8A1 (family with sequence similarity 8 member A1)
- KLHL24 (kelch like family member 24)
- GDE1 (glycerophosphodiester phosphodiesterase 1)
- POSTN (periostin)
- NQO2 (N-ribosyldihydronicotinamide:quinone dehydrogenase 2)
- RAP2C (RAP2C, member of RAS oncogene family)
- TTC3 (tetratricopeptide repeat domain 3)
- SERPINF1 (serpin family F member 1)
- HLF (HLF transcription factor, PAR bZIP family member)
- MIR22HG (MIR22 host gene)
- TFPI2 (tissue factor pathway inhibitor 2)
- SOD2 (superoxide dismutase 2)
- GATM (glycine amidinotransferase)
- THBS4 (thrombospondin 4)
- TIPARP (TCDD inducible poly(ADP-ribose) polymerase)
- CRYAB (crystallin alpha B)
- GBP1 (guanylate binding protein 1)
- FHL1 (four and a half LIM domains 1)
- CHERP (calcium homeostasis endoplasmic reticulum protein)
- IFITM2 (interferon induced transmembrane protein 2)
- LGMN (legumain)
- SDC2 (syndecan 2)
- SLC7A8 (solute carrier family 7 member 8)
- CDA (cytidine deaminase)
- CHL1 (cell adhesion molecule L1 like)
- NR4A2 (nuclear receptor subfamily 4 group A member 2)
- TAGLN (transgelin)
- STK26 (serine/threonine kinase 26)
- RETREG1 (reticulophagy regulator 1)
- TIMP3 (TIMP metallopeptidase inhibitor 3)
- SEPTIN6 (septin 6)
- EGR3 (early growth response 3)
- MAOA (monoamine oxidase A)
- RPL31 (ribosomal protein L31)
- CYFIP2 (cytoplasmic FMR1 interacting protein 2)
- TSPAN7 (tetraspanin 7)
- RAC2 (Rac family small GTPase 2)
- GPM6B (glycoprotein M6B)
- MEF2C (myocyte enhancer factor 2C)
- BSG (basigin (Ok blood group))
- ME1 (malic enzyme 1)
- SST (somatostatin)
- ZNF91 (zinc finger protein 91)
- CCN1 (cellular communication network factor 1)
- BMP2 (bone morphogenetic protein 2)
- CTSB (cathepsin B)
- LAMP3 (lysosome associated membrane protein 3)
- GNAI1 (G protein subunit alpha i1)
- AMPD3 (adenosine monophosphate deaminase 3)
- TNC (tenascin C)
- NME4 (NME/NM23 nucleoside diphosphate kinase 4)
- TUBB2B (tubulin beta 2B class IIb)
- ADD3 (adducin 3)
- CDKN1B (cyclin dependent kinase inhibitor 1B)
- YTHDF1 (YTH N6-methyladenosine RNA binding protein F1)
- MINDY1 (MINDY lysine 48 deubiquitinase 1)
- PLAT (plasminogen activator, tissue type)
- TCEAL9 (transcription elongation factor A like 9)
- IFRD2 (interferon related developmental regulator 2)
- ERBB4 (erb-b2 receptor tyrosine kinase 4)
- H1-2 (H1.2 linker histone, cluster member)
- MARCHF6 (membrane associated ring-CH-type finger 6)
- C6orf62 (chromosome 6 open reading frame 62)
- TENT5A (terminal nucleotidyltransferase 5A)
- PTGS1 (prostaglandin-endoperoxide synthase 1)
- ID3 (inhibitor of DNA binding 3)
- SRPRA (SRP receptor subunit alpha)
- MFAP5 (microfibril associated protein 5)
- EMP3 (epithelial membrane protein 3 (MAM blood group))
- CHAC1 (ChaC glutathione specific gamma-glutamylcyclotransferase 1)
- PITPNC1 (phosphatidylinositol transfer protein cytoplasmic 1)
- TRBC1 (T cell receptor beta constant 1)
- GPX3 (glutathione peroxidase 3)
- ADA2 (adenosine deaminase 2)
- CELF2 (CUGBP Elav-like family member 2)
- PDZK1 (PDZ domain containing 1)
- KCTD12 (potassium channel tetramerization domain containing 12)
- MXI1 (MAX interactor 1, dimerization protein)
- GATAD1 (GATA zinc finger domain containing 1)
- RBP1 (retinol binding protein 1)

Down-regulated or lower (113):
- HSP90AA1 (heat shock protein 90 alpha family class A member 1)
- SLC2A1 (solute carrier family 2 member 1)
- CRIP1 (cysteine rich protein 1)
- SMC4 (structural maintenance of chromosomes 4)
- AMIGO2 (adhesion molecule with Ig like domain 2)
- GABRP (gamma-aminobutyric acid type A receptor subunit pi)
- CCND1 (cyclin D1)
- DNAJA1 (DnaJ heat shock protein family (Hsp40) member A1)
- NPY1R (neuropeptide Y receptor Y1)
- DHCR24 (24-dehydrocholesterol reductase)
- KRT18 (keratin 18)
- KRT4 (keratin 4)
- VOPP1 (VOPP1 WW domain binding protein)
- ATG3 (autophagy related 3)
- CEACAM5 (CEA cell adhesion molecule 5)
- XBP1 (X-box binding protein 1)
- SRSF6 (serine and arginine rich splicing factor 6)
- TACSTD2 (tumor associated calcium signal transducer 2)
- CKS1B (CDC28 protein kinase regulatory subunit 1B)
- CEACAM6 (CEA cell adhesion molecule 6)
- FEN1 (flap structure-specific endonuclease 1)
- GDI2 (GDP dissociation inhibitor 2)
- KRT13 (keratin 13)
- ALCAM (activated leukocyte cell adhesion molecule)
- LRIG1 (leucine rich repeats and immunoglobulin like domains 1)
- FGFR2 (fibroblast growth factor receptor 2)
- KMO (kynurenine 3-monooxygenase)
- PRKCD (protein kinase C delta)
- TM9SF3 (transmembrane 9 superfamily member 3)
- MTHFD2 (methylenetetrahydrofolate dehydrogenase (NADP+ dependent) 2, methenyltetrahydrofolate cyclohydrolase)
- CLU (clusterin)
- CDC25B (cell division cycle 25B)
- TLE1 (TLE family member 1, transcriptional corepressor)
- JPT2 (Jupiter microtubule associated homolog 2)
- DCK (deoxycytidine kinase)
- MAP7 (microtubule associated protein 7)
- NET1 (neuroepithelial cell transforming 1)
- CACYBP (calcyclin binding protein)
- ATP1B1 (ATPase Na+/K+ transporting subunit beta 1)
- MSL1 (MSL complex subunit 1)
- EIF1AY (eukaryotic translation initiation factor 1A Y-linked)
- STIP1 (stress induced phosphoprotein 1)
- AHNAK (AHNAK nucleoprotein)
- G3BP1 (G3BP stress granule assembly factor 1)
- CSTF1 (cleavage stimulation factor subunit 1)
- PNP (purine nucleoside phosphorylase)
- LIMCH1 (LIM and calponin homology domains 1)
- CSE1L (chromosome segregation 1 like)
- OPN3 (opsin 3)
- GALNT7 (polypeptide N-acetylgalactosaminyltransferase 7)
- NKX3-1 (NK3 homeobox 1)
- SDC4 (syndecan 4)
- SLC12A2 (solute carrier family 12 member 2)
- ST7 (suppression of tumorigenicity 7)
- CEP15 (centrosomal protein 15)
- TMEM97 (transmembrane protein 97)
- KCNN4 (potassium calcium-activated channel subfamily N member 4)
- TM4SF1 (transmembrane 4 L six family member 1)
- CYP1B1 (cytochrome P450 family 1 subfamily B member 1)
- KRT5 (keratin 5)
- H2AX (H2A.X variant histone)
- CASC3 (CASC3 exon junction complex subunit)
- PSMG1 (proteasome assembly chaperone 1)
- CDK1 (cyclin dependent kinase 1)
- ZWINT (ZW10 interacting kinetochore protein)
- AKR1B10 (aldo-keto reductase family 1 member B10)
- HSPA1A (heat shock protein family A (Hsp70) member 1A)
- TARP (TCR gamma alternate reading frame protein)
- TWF2 (twinfilin actin binding protein 2)
- RRBP1 (ribosome binding protein 1)
- FANCI (FA complementation group I)
- RIN2 (Ras and Rab interactor 2)
- BLMH (bleomycin hydrolase)
- MED24 (mediator complex subunit 24)
- KRT23 (keratin 23)
- CMAHP (cytidine monophospho-N-acetylneuraminic acid hydroxylase, pseudogene)
- UBE2I (ubiquitin conjugating enzyme E2 I)
- PCNA (proliferating cell nuclear antigen)
- COL14A1 (collagen type XIV alpha 1 chain)
- INHBB (inhibin subunit beta B)
- CDC20 (cell division cycle 20)
- CD24 (CD24 molecule)
- AZGP1 (alpha-2-glycoprotein 1, zinc-binding)
- MUC5B (mucin 5B, oligomeric mucus/gel-forming)
- RAPGEF5 (Rap guanine nucleotide exchange factor 5)
- VTCN1 (V-set domain containing T cell activation inhibitor 1)
- HSPH1 (heat shock protein family H (Hsp110) member 1)
- FGFR3 (fibroblast growth factor receptor 3)
- KRT15 (keratin 15)
- UBE3C (ubiquitin protein ligase E3C)
- TXLNA (taxilin alpha)
- FXYD3 (FXYD domain containing ion transport regulator 3)
- YBX3 (Y-box binding protein 3)
- HSPA8 (heat shock protein family A (Hsp70) member 8)
- NOP56 (NOP56 ribonucleoprotein)
- PIK3C2B (phosphatidylinositol-4-phosphate 3-kinase catalytic subunit type 2 beta)
- CX3CR1 (C-X3-C motif chemokine receptor 1)
- GPX2 (glutathione peroxidase 2)
- ELOVL1 (ELOVL fatty acid elongase 1)
- PLPP2 (phospholipid phosphatase 2)
- FCER1A (Fc epsilon receptor Ia)
- KRT7 (keratin 7)
- MELK (maternal embryonic leucine zipper kinase)
- PSMD3 (proteasome 26S subunit, non-ATPase 3)
- MSMB (microseminoprotein beta)
- WASHC4 (WASH complex subunit 4)
- RRM2 (ribonucleotide reductase regulatory subunit M2)
- AQP3 (aquaporin 3 (Gill blood group))
- MMP7 (matrix metallopeptidase 7)
- CANT1 (calcium activated nucleotidase 1)
- TOP2A (DNA topoisomerase II alpha)
- PUF60 (poly(U) binding splicing factor 60)
- DNAJB1 (DnaJ heat shock protein family (Hsp40) member B1)
